Silenced gene: RPP25L
Species: Homo sapiens
Database: CM4AI KOLF21J CRISPRi Gene Perturbation Atlas, Harmonizome

Up-regulated genes (245):
ABLIM3 ACTA1 ADAMTS18 ADGRB1 ADIG ADRB2 AK2 AMBP AMER2 AMPD1 ANGPTL4 AOC1 APOL6 ARHGEF3 ARL14EPL ARL9 ASCL1 ATOH7 ATP5F1B BPIFB4 BRDT BTNL3 C18orf63 C1orf162 C1orf232
C1QL3 C22orf31 C5AR2 CAPS CARD16 CARD18 CATSPER2 CCDC178 CCDC27 CCDC9B CCL5 CCN3 CD38 CD79A CDHR4 CFAP299 CFAP47 CFAP54 CHST5 CISD3 CLCNKB COL15A1 COL20A1 COMP CSMD3
CSTL1 CTF1 CYBB CYP2C19 CYP2D6 CYP2F1 DEMA1 DERA DKK4 DMRT2 DNAJB13 DPEP2 DSG4 DST EBI3 ECHDC2 EDAR EDN3 EEFSEC EFNA4 EML3 ENPP6 ENTHD1 EPB41L1 EPO
ERICH6B ESF1 F2 FAM209A FAM209B FAM90A1 FIBIN FKBP1C FOXN3 FRK FRZB FYB1 FZD9 G6PC1 GABRA4 GABRD GAS6 GBGT1 GBP3 GJA4 GK GLUD2 GPALPP1 GPR150 GPR162
GPR20 GPR37L1 GZMM HACL2 HAO2 HES2 HNF4A HSD17B13 IFT70A INHBA IP6K3 ITGA11 KCNN4 KCTD3 KIAA1755 KIF22 KLHDC7B KLK6 KLK7 KRT19 KRT86 KY LCN2 LDHC LHX2
LMX1B LOC122539214 LRRC3 LRRC63 LRRC8D MAFA MAGEB17 MATN1 MIOX MLC1 MMS22L MOGAT3 MOS MRLN MT1B MTRR MTTP MUCL3 MYO7A NCAM2 NDST4 NEUROG3 NLRP10 NOS1 NOTCH2NLR
NPR3 NR2F1 NRROS NTN5 NXF2B NYX OLAH OOSP3 OR2A7 OR2B6 OR2H1 OR52P1 OSM OSR2 OSTN PAN2 PAX3 PCDH20 PCDHB9 PCM1 PDE6B PES1 PHF24 PHOX2A PIGZ
PIK3R6 PLB1 PPM1B PPP3CC PRPF38A PRR22 QNG1 RAB36 RABGAP1 RAD18 RANBP17 REELD1 RGPD4 RGS19 RRH RSPH4A SCN1B SCNN1D SELPLG SERPINB1 SERPIND1 SERPINF2 SF3A3 SIGLEC5 SIGLECL1
SLC22A11 SLC22A13 SLC25A24 SLC34A3 SLC46A2 SLC5A11 SLC6A2 SLC9C2 SMIM5 SNCAIP SPATS1 SQOR SRGAP1 SRSF5 STAP1 STC2 STX11 STYXL2 SYT17 SYTL4 TACO1 THBD THOC6 THRA TIE1
TMA16 TMC3 TMEM139 TMEM232 TMEM255A TNS2 TOX TPPP3 TRIM46 TRPV6 TSR1 TTC22 TUFT1 UNC80 UST VMA21 WFDC1 ZFP57 ZIM2 ZNF699
